# CRCGN015_MCF10A.TP53.M_24H:M19

Organism: Homo sapiens
Source: Harmonizome dataset Carcinogenome Chemical Perturbation Carcinogenicity Signatures
Set type: small molecule perturbation
Association: gene-small molecule perturbation associations by differential expression of gene following small molecule perturbation
Measurement: gene expression by L1000 assay

mestranol 97.87 um perturbation at 24 h in MCF10A.TP53.M (Carcinogenome)

Increased expression (48):
ST3GAL5 ABHD6 CXCR4 STAP2 CNPY3 TBPL1 BAMBI KDM5D MSRA FSD1 YTHDF1 PPARD NINL EIF1AY USP9Y PKIG ELOVL4 FBXL12 CHEK2 HYOU1 AFAP1 CR2 ALOX12B SLC13A1 ZFY
KLHDC2 PPP1R13B CNTN6 ELSPBP1 IL33 GNA15 DDX3Y USP53 SUV39H2 EPHA4 DENND2B CENPQ UBA5 DTWD1 NLGN4Y THOC5 MS4A2 SLC5A12 TSHR FRMD4A NCK2 FERRY3 SMC6

Decreased expression (33):
- CCDC86 (coiled-coil domain containing 86)
- DECR1 (2,4-dienoyl-CoA reductase 1)
- GADD45B (growth arrest and DNA damage inducible beta)
- HERC6 (HECT and RLD domain containing E3 ubiquitin protein ligase family member 6)
- CPNE3 (copine 3)
- SMC1A (structural maintenance of chromosomes 1A)
- THAP11 (THAP domain containing 11)
- REXO2 (RNA exonuclease 2)
- CDR2L (cerebellar degeneration related protein 2 like)
- MTERF3 (mitochondrial transcription termination factor 3)
- HMGCS1 (3-hydroxy-3-methylglutaryl-CoA synthase 1)
- KDM5C (lysine demethylase 5C)
- ADRB2 (adrenoceptor beta 2)
- CDC42 (cell division cycle 42)
- KCNA5 (potassium voltage-gated channel subfamily A member 5)
- MVP (major vault protein)
- RAB1B (RAB1B, member RAS oncogene family)
- SNX6 (sorting nexin 6)
- CERS6 (ceramide synthase 6)
- GTPBP8 (GTP binding protein 8)
- ERBB2 (erb-b2 receptor tyrosine kinase 2)
- TMOD1 (tropomodulin 1)
- ZNF593 (zinc finger protein 593)
- ASAH1 (N-acylsphingosine amidohydrolase 1)
- CBR3 (carbonyl reductase 3)
- PSMD3 (proteasome 26S subunit, non-ATPase 3)
- UBA1 (ubiquitin like modifier activating enzyme 1)
- LOC124905557 (eukaryotic translation initiation factor 1A, X-chromosomal)
- ATP6V0B (ATPase H+ transporting V0 subunit b)
- DNAJB1 (DnaJ heat shock protein family (Hsp40) member B1)
- NENF (neudesin neurotrophic factor)
- MISP (mitotic spindle positioning)
- SH3D19 (SH3 domain containing 19)
